17-Methyltestosterone-2000 mg/kg in CMC-Rat-Liver-1d
Rattus norvegicus, Enrichr library DrugMatrix

Set type: genes differentially expressed in rat or human cells and tissues after a compound
Resource: https://ntp.niehs.nih.gov/drugmatrix/

Up-regulated or higher (297):
Rad23b Ywhah Acy1 Slc25a30 Atp5pb Nr1i2 Rpsa Cavin3 Cyp2e1 Hacl1 Abcc2 Afg3l2 Akr1c14 Aox1 Ddx27 Ugt2b15 Snw1 Bpnt1 Rps15 Cops6 Tardbp Kat2b Selenbp1 Stard10 Pum3
Klf9 Nlgn2 Ap2m1 Ephx2 Rps17 RGD1564906 Gclm Cldn3 Ak3 Nop58 Akr1d1 Osbpl9 Churc1 Psmb7 Akt1 Akr7a3 Rps11 Npm1 Mrps12 Snrpel1 Acaa1b Mrps35 Rnf130 Ndufb5 Isyna1
Calm2 Lrpprc Acox1 Nr0b2 Pawr Cnn3 Nedd4 Pitrm1 Rpl10 RGD1561181 Bzw1 Pemt Exosc5 Stmn1 Usp14 Nipsnap3a Yars1 Rps6 Cpt1a Prps1 Slc38a2 Ebpl Reep6 Hmgn1 Plbd2
Cbs Plpp2 Havcr1 Psmc5 Nudt4 Hnrnpa1 Ppp1cb Apoe Park7 Cyp2c6 Rpl29 Pdia3 Rpl23 Nqo1 Atp6ap2 Pgam1 Psma6 Pcbp1 Hadhb Lamp1 Uqcrc2 Rpl32 Mif Naxd RGD1563521
Psat1 Slc37a4 Fmo5 Ubqln1 Ccdc47 Wdr12 Rpl6 Zfp354a Gsta2 Lgals8 Prkar2a Gsr Rexo2 Cops4 Psme1 Copa Cth Cyp3a9 Adtrp Pgk1 Furin Hnrnpf Tpt1 Apoc1 Glyatl2
Tmem41a Cox5a Cmc1 Ube2b Ttn Hprt1 C1qbp Eif4a1 Ugp2 Rps3a Ranbp1 Rps10 Pacc1 Sdcbp Pgrmc1 Fmo3 Cited4 Timm13 Stradb Tubb4b Gspt1 Slc27a2 Mecr Psmd4 Cfl1
Eef2 Lurap1l P4hb Dctpp1 Emc3 Polr2f Srsf11 Uba2 Hnrnpk Sephs1 Cpt2 Prdx1 Rab5if Polg Slc3a2 Sod1 Prelid1 Tcp1 Stat3 Psmc1 Inmt Fth1 Vdac3 Xylb Tmed2
Irak1 Fbp1 Pnpla2 Serpina3n Swi5 LOC679725 Nek6 Adora3 Sds Ipo7 Net1 Herpud1 Btf3 Mphosph8 Fkbp1a Psma4 Pigr Cyp3a23-3a1 Hikeshi Psma1 Pfkfb1 Slc25a3 Mrps30 Gars1 Gphra
Use1 Sorbs1 UGT1A6 Timm8a1 LOC685548 Pdlim1 Nomo1 Rheb Hsd17b2 Srsf5 Ctbp1 Hspe1 Rps8 C10h5orf15 Hspa8 Slc40a1 Wdr83os Timm23 Sars1 Nme2 Mrto4 Ncln Ptcd3 SULT1C1 Vdac2
Orm1 Mal2 Shmt2 Rack1 Rpl21 Auh Ipo4 Hsd3b7 Cdv3l1 Agt Rps19 Enpp2 Selenow Retreg1 Ephx1 Mrfap1 Bcap31 Ahcy Bola3 Srm Pgls Cyp3a18 Dohh Prdx2 Enc1
Nedd4l Psmd2 Ptgr1 Cltc Rbbp7 Pck1 Ammecr1l Gstm1 Mogs Zfp598 Adgre5 Gstt3 Rpl39 Creg1 Rps20 Spp2 Anapc5 Tsku Klkb1 Ndufb7 Cyb5a Insig2 Acsm2 Nherf1 Rpl10a
Nme1 Acsl4 Pold4 Cycs Adi1 Rdh16 Slc5a1 Tnfrsf9 Bri3 Rnps1 Crym Sephs2 Ifrd2 Ndufb10 Tmem147 Glod5 Ugdh Hao2 Rpl12 Psmd3 Sult2a1 Psmb3

Down-regulated or lower (303):
Ehhadh, Mcee, Nptxr, Crot, Tmem176a, Rcbtb2, Mgst1, Gckr, Atp5f1a, Atp6v0b, Aldh3a2, Ndufb8, Stac3, Wfdc2, Ndufb11, Dpys, Map2k5, Plg, Ttc13, Itih3, Gc, Napa, Mgat3, Itih4, Ccl6,
Akap4, Acadm, RGD1565889, Sec11a, Apcs, Fbxo7, Adipor2, Sert1, Etfb, Cyp1a2, Dnase1l3, Rdh11, Ang, Aadac, Rnaset2, Gda, Scp2, Fabp7, Serp1, Sar1b, Abca8a, Cstb, Nupr1, Fdft1, Serpind1,
Dynlt3, Sdhb, Cd74, Ibsp, Fasn, Lypla1, Ankrd13c, RT1-Da, Rab17, Cox7b, Cdh1, Urah, Ldhd, Sigmar1, Apoa2, Zfand6, Acsl3, Smpdl3a, Ebp, Mrps5, Pecr, Hspa5, Ca3, Mbl1, Sc5d,
Pkig, LOC100125365, Serpina3m, Lman1, Aldh6a1, Kcna2, Fetub, Dapk1, Upb1, Ppdpf, Mtarc1, Tst, Dgat2, Id2, Cxcl12, Popdc2, Pfdn5, Yipf1, Adh1c, Prph, C18h18orf32, Cmbl, Prodh2, Cox14, Clp1,
Atp5mc3, Acly, Gnmt, Fcna, C3, Slc19a2, Serpina10, Abhd2, Idi1, C1qa, Prodh1, Emc2, Tmed7, Glul, Pc, Aif1, Psmb4, Rbp1, Pmvk, Azgp1, Cyp2c22, Stt3b, Gbe1, Serping1, Ethe1,
Uqcrh, Pttg1ip, C1s, Cyp7a1, Arhgef19, Kank1, Adhfe1, Rida, Agpat2, Hp, F10, Pdia5, G6pc1, Manf, G0s2, Dnajc3, Pfdn1, Slc10a1, Gucy1b2, Csrp1, Acta2, Ldhal1, Abcb11, Flna, Nap1l4,
Tyrobp, Cib1, Pnp, Clpx, Osgin1, Echdc1, Prdx4, Chst10, Nr1h4, Tacr1, Tmem205, Ldha, Tprg1l, C4bpb, Fgb, C1qc, Cideb, Pah, Tmem135, Msmo1, Sdf2l1, Tmem256, Stat2, Mgat4b, Srd5a1,
Banf1, Amfr, RGD1565157, Cyp2c11, Pxmp2, Gcgr, Sult1a1, Retsat, Eci3, Pbld1, Pon1, Cisd1, Kmo, Rnase4, C9, Itm2c, Baat, Lipc, Cpb2, Atp1b1, Carhsp1, Acadl, Cfi, Sdc2, Ppp1r3c,
Alcam, Avpr1a, Abcc6, Acat1, Tmed10, Slc22a7, Zfp36l1, Rarres2, Atp5f1d, Washc3, Atp5f1c, Faap24, Hsd17b6, Spcs3, Copz1, Vps51, Tmem254, Tspan31, Echs1, Grhpr, Bkgd, Selenop, Fads2, Nsdhl, Tm4sf4,
Alb, Tspan12, Kynu, Cyp4f6, Khk, Gsta3, Ftcd, Acaa2, Cp, Icam1, Sub1, Hsd17b10, Vtn, Mrpl15, Tent2, Npc2, Cd302, Stmp1, Pnrc1, Smpd1, Ddc, Fads1, Sult1e1, Cops9, LOC120101643,
Dexi, C2, Rab38, Vkorc1, Hrg, Uso1, Mpc1, Ppa1, Creld2, Oaf, HSD3B, Gk, RGD1309362, Eef1b2, Gls2, Tsc22d1, Acss2, Mvd, Pklr, Slco2b1, Cdc50a, Comt, Acsl1, Rcl1, Isca2,
Lrp1, Crem, Ninj1, Nrep, Cela1, Rnls, Pabir1, St3gal6, Sparc, Fabp1, Gldc, Apoa5, Nfib, Papss2, Pts, Rpl35a, Nt5e, Echdc2, Msrb1, Apoa1, Nit2, Cyp2a2, Cdh17, Dcxr, Sumo3,
C4bpa, Fbxo9, Pgap6
